LJP006 A549 24H-GSK-1059615-10
Homo sapiens, Enrichr library LINCS L1000 Chem Pert

Set type: genes differentially expressed after treatment with a drug or compound
Resource: https://clue.io/

Up-regulated or higher (86):
- NDRG1 (N-myc downstream regulated 1)
- PLS3 (plastin 3)
- BEX1 (brain expressed X-linked 1)
- MT1M (metallothionein 1M)
- MXD4 (MAX dimerization protein 4)
- DUSP4 (dual specificity phosphatase 4)
- MMP7 (matrix metallopeptidase 7)
- RNASE4 (ribonuclease A family member 4)
- CDKN1C (cyclin dependent kinase inhibitor 1C)
- GOLGA8A (golgin A8 family member A)
- VWF (von Willebrand factor)
- CTDSP2 (CTD small phosphatase 2)
- COL4A1 (collagen type IV alpha 1 chain)
- OBSL1 (obscurin like cytoskeletal adaptor 1)
- HLA-DQA1 (major histocompatibility complex, class II, DQ alpha 1)
- CLU (clusterin)
- TF (transferrin)
- LTA4H (leukotriene A4 hydrolase)
- POSTN (periostin)
- MID1 (midline 1)
- PLA2G4C (phospholipase A2 group IVC)
- HEY1 (hes related family bHLH transcription factor with YRPW motif 1)
- CCDC92 (coiled-coil domain containing 92)
- LGALS8 (galectin 8)
- SAT1 (spermidine/spermine N1-acetyltransferase 1)
- ZW10 (zw10 kinetochore protein)
- LTBP3 (latent transforming growth factor beta binding protein 3)
- EFEMP1 (EGF-like fibulin extracellular matrix protein 1)
- ITGA3 (integrin subunit alpha 3)
- GABRP (gamma-aminobutyric acid type A receptor subunit pi)
- AGR2 (anterior gradient 2, protein disulphide isomerase family member)
- EXT1 (exostosin glycosyltransferase 1)
- IGFBP7 (insulin like growth factor binding protein 7)
- SYNM (synemin)
- UGDH (UDP-glucose 6-dehydrogenase)
- DKK3 (dickkopf Wnt signaling pathway inhibitor 3)
- DDX3Y (DEAD-box helicase 3 Y-linked)
- COLEC12 (collectin subfamily member 12)
- XYLT1 (xylosyltransferase 1)
- PGLS (6-phosphogluconolactonase)
- CYBA (cytochrome b-245 alpha chain)
- RSRP1 (arginine and serine rich protein 1)
- CCNG2 (cyclin G2)
- GJA1 (gap junction protein alpha 1)
- GPX3 (glutathione peroxidase 3)
- GRIA2 (glutamate ionotropic receptor AMPA type subunit 2)
- LDOC1 (LDOC1 regulator of NFKB signaling)
- CFB (complement factor B)
- ANXA4 (annexin A4)
- HBP1 (HMG-box transcription factor 1)
- CDKN2A (cyclin dependent kinase inhibitor 2A)
- COL9A2 (collagen type IX alpha 2 chain)
- MYOF (myoferlin)
- SLC35E2B (solute carrier family 35 member E2B)
- MTMR11 (myotubularin related protein 11)
- DPYD (dihydropyrimidine dehydrogenase)
- WNT5A (Wnt family member 5A)
- MT1E (metallothionein 1E)
- LXN (latexin)
- MAOA (monoamine oxidase A)
- MGLL (monoglyceride lipase)
- TRAPPC6A (trafficking protein particle complex subunit 6A)
- TXNIP (thioredoxin interacting protein)
- RTN2 (reticulon 2)
- VAT1 (vesicle amine transport 1)
- MCAM (melanoma cell adhesion molecule)
- FGFR2 (fibroblast growth factor receptor 2)
- ID4 (inhibitor of DNA binding 4)
- AZGP1 (alpha-2-glycoprotein 1, zinc-binding)
- FN1 (fibronectin 1)
- RSL1D1 (ribosomal L1 domain containing 1)
- SOX4 (SRY-box transcription factor 4)
- CNR1 (cannabinoid receptor 1)
- CD59 (CD59 molecule (CD59 blood group))
- MET (MET proto-oncogene, receptor tyrosine kinase)
- MPPED2 (metallophosphoesterase domain containing 2)
- CLDN5 (claudin 5)
- MAFF (MAF bZIP transcription factor F)
- CDC42EP3 (CDC42 effector protein 3)
- KIZ (kizuna centrosomal protein)
- ATP9A (ATPase phospholipid transporting 9A)
- TCIM (transcriptional and immune response regulator)
- TIPARP (TCDD inducible poly(ADP-ribose) polymerase)
- GRN (granulin precursor)
- DHRS3 (dehydrogenase/reductase 3)
- TP53 (tumor protein p53)

Down-regulated or lower (58):
- ADI1 (acireductone dioxygenase 1)
- AK1 (adenylate kinase 1)
- ARPC5L (actin related protein 2/3 complex subunit 5 like)
- ATP6V0B (ATPase H+ transporting V0 subunit b)
- AUTS2 (activator of transcription and developmental regulator AUTS2)
- BCHE (butyrylcholinesterase)
- CALM1 (calmodulin 1)
- CCNA2 (cyclin A2)
- CCND3 (cyclin D3)
- CCT2 (chaperonin containing TCP1 subunit 2)
- CDC25A (cell division cycle 25A)
- CEACAM5 (CEA cell adhesion molecule 5)
- CSTA (cystatin A)
- DDC (dopa decarboxylase)
- EBP (EBP cholestenol delta-isomerase)
- FKBP14 (FKBP prolyl isomerase 14)
- GGH (gamma-glutamyl hydrolase)
- GINS1 (GINS complex subunit 1)
- HBB (hemoglobin subunit beta)
- IGKC (immunoglobulin kappa constant)
- IL13RA2 (interleukin 13 receptor subunit alpha 2)
- IL1RAP (interleukin 1 receptor accessory protein)
- LAPTM4B (lysosomal protein transmembrane 4 beta)
- LOXL1 (lysyl oxidase like 1)
- LSM5 (LSM5 homolog, U6 small nuclear RNA and mRNA degradation associated)
- MAGEA3 (MAGE family member A3)
- MAGEA6 (MAGE family member A6)
- MAL (mal, T cell differentiation protein (MAL blood group))
- MCM10 (minichromosome maintenance 10 replication initiation factor)
- MKI67 (marker of proliferation Ki-67)
- NFIL3 (nuclear factor, interleukin 3 regulated)
- NLRP2 (NLR family pyrin domain containing 2)
- PAK1IP1 (PAK1 interacting protein 1)
- PBK (PDZ binding kinase)
- PEX3 (peroxisomal biogenesis factor 3)
- PHGDH (phosphoglycerate dehydrogenase)
- POLE2 (DNA polymerase epsilon 2, accessory subunit)
- POLR3G (RNA polymerase III subunit G)
- PRPF4 (pre-mRNA splicing tri-snRNP complex factor PRPF4)
- PSAT1 (phosphoserine aminotransferase 1)
- PSMD12 (proteasome 26S subunit, non-ATPase 12)
- PSMG1 (proteasome assembly chaperone 1)
- PSPH (phosphoserine phosphatase)
- PTGDS (prostaglandin D2 synthase)
- RFC3 (replication factor C subunit 3)
- RHOB (ras homolog family member B)
- S100A8 (S100 calcium binding protein A8)
- SELL (selectin L)
- SHCBP1 (SHC binding and spindle associated 1)
- SLC31A1 (solute carrier family 31 member 1)
- SLC3A1 (solute carrier family 3 member 1)
- SNRPG (small nuclear ribonucleoprotein polypeptide G)
- SNX11 (sorting nexin 11)
- TDO2 (tryptophan 2,3-dioxygenase)
- TFRC (transferrin receptor)
- VRK1 (VRK serine/threonine kinase 1)
- WT1 (WT1 transcription factor)
- ZBTB18 (zinc finger and BTB domain containing 18)
